# AA-11-RO46_0.1uM

Organism: Homo sapiens
Source: Harmonizome dataset NIBR DRUG-seq U2OS MoA Box Gene Expression Profiles
Set type: drug perturbation
Association: gene-drug perturbation associations by differential expression of gene following drug perturbation
Measurement: gene expression by RNA-seq

Dose=0.1uM, Fascaplysin, DNA-Intercalating Drugs;CDC25B Inhibitors;CDK4/Cyclin D1 Inhibitors;CDK6 Inhibitors targeting CCND1, CDK4, CDK6 (Novartis, 73293)

Increased expression (11):
SNRPD2, TNNT1, RPL37A, CXXC1, MYL2, RPS18, EIF3G, CMTM6, PMEPA1, TRHDE, FKBP2

Decreased expression (8):
FADD, JPT1, PGK1, PREPL, SCPEP1, FOXP1, CCT5, ZNF749

Link: https://pubchem.ncbi.nlm.nih.gov/compound/73293
